Gene set: CPC006 A375 24H-hki-272-10.0
Species: Homo sapiens
Database: Enrichr library LINCS L1000 Chem Pert
Set type: genes differentially expressed after treatment with a drug or compound
Resource: https://clue.io/

Up-regulated or higher (180):
A4GALT, AASS, ABI2, ABR, ACD, ACTG1, ALDH1L1, ALDH3A2, ANGPT2, ANP32E, ANXA11, AOX1, APOBEC3G, APOOL, AQP1, ARHGAP12, ARHGEF10, ARHGEF3, ARSD, ART1, ASRGL1, ATP1B1, ATP5PF, AURKB, BATF,
BSPRY, BTF3P11, C2CD3, C2CD5, CACNA1D, CACNB2, CAPN10, CBLL1, CBX3, CCDC25, CCDC6, CCHCR1, CCL25, CDH3, CDH9, CDK4, CENPC, CEP104, CEP76, CHAC1, CHMP4A, COIL, CPD, CSF3R, CTBP2,
CYP2E1, DCAF6, DDAH2, DDX18, DDX31, DECR2, DICER1, DLGAP4, DNASE1L2, DNMT1, DOCK10, DRG2, DSG2, DTL, ERG, ERO1A, ETV2, EXOSC4, FAM53C, FOXC2, FOXRED2, FSHB, FZD9, GFI1, GLRA3,
GNL3L, HACL2, HADHA, HIGD1B, HINT1, HLA-DRB4, HLF, HNF4G, HNRNPM, HOMER2, HSP90B1, HSPG2, HSPH1, HUNK, HUS1, IDUA, IGHM, INF2, INTS9, IPPK, ITGB1BP1, ITGBL1, IVD, JAG2, KCND3,
KDM3A, KDM5B, KIAA0319, KLHL26, KLHL27, KRT5, LAMA2, LAP3, LDHA, LIN7A, LMX1B, MAGOHB, MAP7, MAPK1IP1L, MAPRE3, MLEC, MPC2, MPP3, MRM1, MYCBP2, NAXD, NCR1, NOTCH1, NPEPL1, NPM1,
NPPB, NR0B1, NR0B2, NR3C1, NREP, NRXN3, NUP93, PCBD1, PCNA, PHGDH, PKP3, PLA2G2E, PLCE1, PRDX3, PRPF18, PRPF40A, PSMD10, PTK2B, PTPRC, RAD50, RASGRP2, REG1CP, RELB, RFC5, RGS9,
RHOV, RTN3, SDHAF1, SFRP1, SIGLEC8, SLC27A3, SMC1A, SYK, SYT12, TAF1A, TAX1BP1, TBC1D1, TBC1D9B, TGFB2, TGOLN2, THY1, TJAP1, TRIM13, TXNRD1, UBQLN2, UNC93B1, VAMP4, WASHC3, WWC2, YME1L1,
YRDC, ZNF10, ZNF512B, ZNF586, ZZEF1

Down-regulated or lower (214):
ABCC8, ABCD1, ABLIM1, ACSBG1, ADAM17, ADAM3A, ADCY2, ADCY3, ADGRB3, ADO, AKAP6, AKTIP, ALAD, ALPL, AP1M2, APOC2, APPBP2, AQP1, ARHGAP33, ARID1A, ARL3, ASAP3, ASB1, ATF7IP, ATP5MJ,
ATP6V0C, ATP7A, ATP8B2, ATXN7L1, BABAM2, BCAT1, BLCAP, BLOC1S1, BMP1, BNC1, BPIFA1, BRIX1, BTC, C19orf53, C22orf31, CA4, CACNA1I, CACNA2D1, CADM4, CALR, CAPN10, CAPNS1, CAPRIN1, CARMIL1, CASKIN2,
CASP2, CCDC33, CCDC40, CCL18, CCL5, CCZ1, CD55, CD69, CDC14B, CDC25A, CDK10, CDKL5, CENPE, CEP57, CEP72, CEP85, CGRRF1, CHN2, CHRNE, CLDN7, CLIC3, CLN3, CLUL1, CNPY2, CNTNAP1,
COBLL1, COCH, COL10A1, COL16A1, COL1A1, COL4A6, COL5A1, COPB2, COPE, COPZ1, CPA2, CPNE6, CPS1, CPS1-IT1, CPSF7, CRB1, CREBBP, CSE1L, CSNK2A1, CSPG4, CTSE, CTTN, CYP1A1, DAG1, DAXX,
DCK, DEGS1, DEPDC5, DGKA, DHRS2, DHX29, DHX34, DIAPH1, DKFZP434A062, DLD, DLEC1, DLK2, DNAJC1, DUSP3, DUSP4, DYNLL1, EBP, ECEL1, EGFR, EHMT1, EID1, EIF2B3, ELP5, ENPP1, ERP44,
ESS2, ETF1, ETV6, EVA1B, EYA2, FAHD2A, FAM114A2, FAM149B1, FAM215A, FARS2, FDFT1, FER1L4, FH, FIRRM, FOXO3, FXR2, FXYD6, FXYD7, GATA3, GCAT, GFI1B, GMIP, GP2, H2AC8, HACD3,
HADHB, HBB, HDAC6, HDLBP, HES1, HESX1, HFE, HGS, HLA-DMA, HMGCS1, HSD17B12, ITGB5, KCNN2, KDSR, KIFBP, LINC00574, LINC01565, LSR, MAPKAPK5, MIR9-1HG, NDUFS3, NIBAN1, NPRL2, NPRL3, NRXN2,
NTRK2, OR2W1, OXCT1, PEBP1, PECR, PIGB, PLK1, PLXNC1, POP4, POU4F2, POU4F3, PPP1R7, PRKACA, PTK2, PTPN1, PUF60, QTMAN, RAC2, RADX, RASA1, RC3H2, RETREG2, REX1BD, RPL23AP7, RPN1,
RRN3, RTN2, SBSPON, SLC37A4, STAT5B, TARBP1, TGFBR2, TIMM17B, TMEM230, TNFRSF4, UBE3C, VCAN, WDR83OS, YJU2
